# RAD51C

Organism: Homo sapiens
Source: CM4AI KOLF21J CRISPRi Gene Perturbation Atlas, Harmonizome

Up-regulated genes (323):
AANAT, ABCC9, ABCG5, ABTB2, ACKR3, ADAMTS9, ADARB1, ADRA2A, AFAP1L1, AGER, AKAP13, AKR1D1, ANGPTL3, ANK1, ANO3, APOD, APOOL, ATOSB, ATP1B2, B3GNT9, BARX1, BBS9, BCL2L15, BCL3, BEND7,
BEST4, BLTP3B, BTBD17, BTBD19, C17orf107, C2orf81, C3orf18, C3orf80, CACNA1I, CALHM6, CALR3, CARD9, CC2D1B, CCDC102A, CCDC117, CCNB3, CCNE2, CD52, CDCP1, CDHR2, CDK17, CDK3, CFAP210, CFAP418, CFAP73,
CFD, CHMP2B, CLBA1, CLDN19, CLEC18B, CLEC4D, CNR1, CNTN6, COA4, COL16A1, CPM, CR2, CRB2, CRISPLD2, CRYGN, CTF1, CUL7, CYP2F1, CYSRT1, DACT3, DAZAP2, DCAF4L1, DENND2D, DENND4B, DENND6B,
DGKQ, DPRX, DQX1, DUSP13B, EBF1, ECD, ECT2L, EDF1, EFCAB12, EFL1, EIF4E1B, ELL3, ENPP3, EPHA10, EPHB6, EPSTI1, ESR2, EXD1, F2RL2, FAAP100, FADS6, FAM221B, FBXO15, FCHSD1, FCN3,
FGF9, GABRD, GADD45G, GDPGP1, GJB1, GNA14, GNLY, GOLGA6B, GPAT2, GPC3, GPNMB, GPRASP1, GRHL1, GSTM5, GTF2A1L, GUCA1B, H4C1, H4C12, H4C4, HCFC2, HCRTR2, HDHD5, HELZ2, HMG20A, HMX2,
HORMAD2, HPCA, HTR1E, IFT70A, IFT70B, IGF1R, IGFBP5, IHO1, IKZF1, IL20RA, IL6R, ILDR1, ILDR2, ING2, INSL3, IRF5, ITGA11, ITGB3, ITIH4, KCNA3, KCNAB1, KCNG1, KCNJ8, KCNK13, KIF25,
KLB, KLF1, KLHDC8A, LAMP5, LDHD, LGSN, LMLN, LRATD1, LRG1, LRP12, LRRC75A, LRRIQ4, LSM11, LTB4R2, MAOB, MARCHF11, MASP2, MATK, MCRIP1, METTL21A, MPZL3, MRPL30, MSANTD3, MSC, MSR1,
MTMR12, MYCBPAP, MYO1A, MYO3B, MYOT, NABP1, NAGPA, NEMP2, NEURL1, NINJ2, NOA1, NOXRED1, NPY, NR1I3, NUDT17, NWD2, OC90, ODAD1, OPRM1, OPTC, OR14A16, OR2A14, OR6A2, PADI3, PBX1,
PCSK2, PCSK4, PDE11A, PDE5A, PDLIM1, PGBDF, PGGT1B, PHYHIP, PI16, PITPNB, PKHD1L1, PLK4, PNMA3, POU2AF3, POU2F3, PPIL6, PPRC1, PRR29, PRRG2, PRRT1, PTPN7, PTPRN, PTPRQ, PTPRR, RAB19,
RAB9B, RAMACL, RASAL3, RBM20, RBP5, RDH10, RFPL1, RFX8, RHOV, RIMBP2, RNF115, RNF128, RNF43, RPS4X, RPS8, RTBDN, RUFY4, RUNDC3B, S100Z, S1PR1, SBSN, SCART1, SCFD1, SCN7A, SCT,
SDS, SELENOH, SERPINB4, SFXN3, SHISA3, SLC38A9, SLC45A1, SLC4A3, SLC67A1, SLC6A3, SMC1B, SOD3, SOX18, SOX8, SPAG1, SPAG4, SPAST, SPATA12, SPATA16, SPDYE21, SPHKAP, SPN, SRSF8, SSTR1, STX6,
SULT1A3, SULT2B1, SUSD2, TBC1D32, TEX19, TJP2, TLR2, TMED6, TMEM187, TMEM191C, TMEM253, TMEM65, TMPRSS6, TNFRSF9, TNN, TPH2, TRADD, TRIM6, TSGA10IP, TTPA, UBE2D4, UBQLNL, UCK2, UGT2B4, USH1G,
USP27X, VAMP1, VCX, VPS50, VSTM2B, VSTM2L, WSCD2, YPEL4, YTHDC2, ZBTB22, ZBTB26, ZMYND15, ZNF154, ZNF282, ZNF449, ZNF470, ZNF540, ZNF774, ZNF780A, ZNF784, ZNF804A, ZNF852, ZZZ3
